ZNF212
Homo sapiens, CM4AI KOLF21J CRISPRi Gene Perturbation Atlas, Harmonizome

Up-regulated genes (191):
EPO, C9, OR2J3, HLA-DRB5, NR4A3, BTNL3, KAZALD1, CIDEA, STK38L, ATXN7L3B, CHRDL2, VPS33A, IL5RA, MN1, SLC2A2, ZNF547, SLC17A3, MS4A18, MAS1, NOTUM, LMOD3, GSTT2, FPR1, XKRX, CYBB,
SLC46A1, PRELP, GPR179, SMIM40, NYAP2, CGB2, GPR75-ASB3, TMEM176B, SLC38A11, RRAS2, EXOC1L, TLX2, NTN5, ALAS2, F8, ACE2, HPGD, CACNA1S, TNFRSF13B, PTPN3, CEBPE, BLNK, CCNO, GOLGA8N, C1QL2,
YIPF7, GRK5, RFPL2, OR8J1, DNASE1L3, NEK6, SPACA5, CLTRN, AKAP3, DCAF16, FCHO1, ABCC9, MYH15, AOC1, GSG1L2, TMEM132D, TRH, C20orf144, GARIN1A, LUC7L2, KLHL33, PCDHGC5, ANKRD30B, SLC36A2, UGT1A8,
GABRA6, CCDC127, LDHC, TCHH, RUFY2, RAB39A, MCHR2, DRGX, KLF9, MAMDC4, NRXN1, PCDHGA9, FMO2, NECTIN4, CALHM3, CD6, TXLNB, AQP8, C3orf80, CAPNS2, SCEL, NAT16, LIMS3, LVRN, THEMIS2,
GLYATL1B, H4C14, CD34, NIPAL4, FAM167A, CAPN10, CIB4, BSX, C20orf202, PLIN1, DLX2, PRB1, MMP10, C1QL4, SERPINC1, FCER2, OR8H1, SMCO1, TESPA1, IFT88, R3HDM4, PTH, PIK3CB, IRX5, LRRK2,
SERPINA11, WBP2NL, HBZ, GJB1, GLYAT, FAM209B, AZGP1, MAPK1, OR1D2, CTNND1, CAMK2A, CIMIP4, COPZ2, DRC7, SLC24A5, ACY3, CSTA, EDNRA, KIF5A, PLN, GSTM5, SLC35E4, TLR1, PXT1, KLHL1,
ACER1, SOAT2, ABTB1, MAGEB1, RGPD4, CNTLN, AVPR1B, NEK4, FGF6, ATP9B, CCL22, P2RY10, PRTN3, KLHL34, MYL4, TMCO2, FOXD4L5, MS4A13, GJA3, PLEKHS1, PPY, SLC22A13, NDUFA6, CTSF, NGB,
CCL5, HLA-DQA1, NUDT8, CTAGE4, GML, LRRC56, RAB3A, MAPK11, PLEKHH2, MYBPC3, GPR149, MS4A7, POPDC2, MYL10, PRR3, TBC1D10C
